Organism: Homo sapiens
Source: Enrichr library L1000 Kinase and GPCR Perturbations
Set type: genes differentially expressed after knockdown, knockout, mutation or overexpression of the named gene
Resource: https://clue.io/

Up-regulated or higher (300):
ACKR2 ADAMTS6 ADAMTSL4 AKIRIN2-AS1 ANGEL1 ANXA10 ANXA2 APEX1 ARIH1 ARMH3 ATXN3 AUNIP BAG5 BBOF1 BHLHE40 BMP2K BMS1 BPY2 BTBD7 BTNL2 BTRC C19orf73 C8B CA7 CACNA1B
CCDC9 CCL1 CCR9 CCT2 CCT8 CDADC1 CDK13 CDK20 CDK8 CEP162 CFAP69 CLBA1 CLCN5 CLEC16A CLTB CNOT1 COPS8 CPN2 CST8 CTAGE1 CUL1 CYLC1 CYLC2 DAPP1 DCLRE1A
DDX23 DDX42 DHX15 DKFZP434C153 DLGAP2 DMC1 DOC2A DOK5 DOP1A DRD5 DYNC2LI1 DYRK4 EDDM3A EEA1 EEF1A1 EEF2 EFL1 EIF3A ERCC5 ERICH1 EWSR1 FAM204A FLJ11710 FOXK2 FRAT1
FSHR FXN GART GAS8-AS1 GCC1 GCKR GCM1 GFM1 GHRH GIT1 GJB1 GLE1 GNB3 GNB5 GOLGA8H GON4L GPR75 GTF2H2B GZMB H2AP H4C2 HAO1 HARS1 HAUS6 HEBP1
HECW1 HERC4 HES2 HLA-DOA HMGCL HNRNPM HNRNPR HTR4 HUWE1 IFIT5 IFT38 IL1RAPL2 IL9R INE1 IQCB1 IQCK IRAG2 ITIH1 ITIH4 ITSN2 KAZALD1 KCNA4 KCNG2 KCNJ13 KIAA0509
KIAA1654 KIF17 KIZ KLHL29 KLKB1 KMT2D LATS1 LCOR LGI1 LMAN1L LOC100093698 LOC100272228 LOC389906 LOC647070 LOC729164 LOC81691 LOC92249 LRIG2 LRPPRC LRRC36 LRRN2 LRTM1 LY6G6E MAK16 MARK4
MC5R MCFD2 MCPH1 MED14 MED7 MEF2A MEP1B MEX3C MORC3 MRPS30 MSH4 MTIF2 MTM1 MTRF1 MYB NALF2 NECAB2 NFKBIB NGRN NOCT NOP16 NOVA2 NPPC NPVF NR2C1
NSUN7 NTF3 NTRK3 OR10H2 OR11A1 OR2S2 OR5I1 OR7C1 ORC3 OTUD3 OVOL1 P2RX3 PAK4 PARG PCGF3 PCYT2 PDE12 PDE4C PDYN PEX11B PEX7 PHLDB1 PI4K2A PKD2L2 PMFBP1
PODNL1 POLL PPIA PPIAL4A PPP4R4 PRAMEF12 PRKACA PRKN PRPH PTGS2 PWP2 RABGGTB RACK1 RADX RANBP17 RASSF8 RBM25 RBMS2 RFPL3S RFX3 RGS12 RIC8B RMND1 RNF17 RNF32
RPL19 RPL3 RPL35 RPL5 RPL7 RPP38 RPS24 RPS3A RPS5 RPUSD2 RRH RRP12 SCAND2P SCN11A SF3A3 SH3PXD2A SHBG SHOX2 SIKE1 SLC1A6 SLC27A2 SLC49A3 SLC5A2 SLC7A4 SMG1
SMIM7 SMR3A SNAPC4 SPIN2A SPP2 SPR SPTBN5 SPTLC2 SRRD SRSF3 ST3GAL1 STAG3L1 STEEP1 TAF5 TBC1D2 TCF20 TCP11 TGS1 THPO THRB TMEM143 TMEM8B TMOD2 TPH1 TRMT9B
TRPM6 TSBP1 TSSK2 TTLL5 TXNRD3 UBC URB1 USP22 UTP11 UTS2 VPS53 VWA8 WNT11 WRNIP1 XIAP XKR8 YRDC ZBTB40 ZC2HC1C ZC3H7B ZNF132 ZNF280B ZNF589 ZNF764 ZSWIM1

Down-regulated or lower (300):
ABLIM1, ACTR1B, ADGRB1, ADGRG3, ADGRL1, ADRA1A, AGBL5, AGER, AHNAK2, ALDH3A1, ALG3, ARHGEF11, ARHGEF4, ASAP3, ASTN1, ATF7, ATG101, ATP1B3, ATP2B3, ATP5PB, ATP6V0A1, ATP6V0D1, ATP8B3, AZGP1P1, BAZ2A,
BCAS3, BORCS8, BRD7P3, C19orf53, C1orf35, C2CD5, CALML5, CAVIN2, CCND3, CDC42EP4, CDH20, CDH22, CDK18, CDK2, CDKN2B, CEACAM8, CENPB, CERS4, CHPF, CHRNA10, CLEC2B, CNTN2, COASY, COG4, COL19A1,
COPS6, CORO1C, COX5B, CPNE6, CPS1-IT1, CRYBB1, CRYBB2, CTSL, CXCL8, CYCS, CYP11B2, CYP2W1, DBNDD1, DCUN1D1, DKKL1, DLG4, DMTN, DNM1, DOLK, DST, DUOX1, DYRK1B, EGLN2, EGR4, EPB41L2,
ETV3, EVX1, FAM168A, FAM66D, FCER1A, FGF17, FKBP2, FUT5, FZR1, GDAP1L1, GGCX, GJB3, GJC2, GNAS, GOLGA2, GP1BB, GPR137, GPR68, GRAP2, GREB1, GRIN1, GRIN2C, HAND2, HIPK3, HNF1B,
HOXA10, HRH4, HTR6, ICOSLG, IGHD, IL19, IL36R, ING1, ING4, INTS3, ITFG2, ITGAM, JMJD6, KAT8, KCNK7, KIDINS220, KIFC3, KLF17P1, KLHL22, KRT37, KSR1, LGALS1, LIF, LILRA5, LMAN1,
LMO1, LMTK2, LOC100131532, LOC644450, LPO, LRP10, LRRC8E, LTB4R2, LTC4S, LTF, LYRM9, MAN1A2, MAP3K9, MAPK8IP1, MAPRE3, MIR600HG, MMP16, MMP25, MOSPD3, MPIG6B, MPP3, MPV17, MTMR4, MYDGF, MYH15,
MYL10, MYLK3, N4BP2L1, NAGA, NALF1, NCAPH2, NDUFA9, NENF, NEUROD6, NINJ1, NIT1, NKX2-5, NLGN1, NME8, NR0B1, NRG2, NRP1, OR7A10, ORMDL2, OXT, P4HA2, PAIP2B, PAPOLG, PCIF1, PCYT1B,
PDE7B, PEX19, PIGC, PIK3CB, PIN1, PITPNA, PLEKHH3, PLEKHM2, PLN, PLOD3, PLXNB1, POGZ, POLR2L, PPIC, PPP4C, PRG3, PSD, PTPN14, PTPRA, PXN, QSOX1, RAB40A, RAB40C, RAB6A, RAI14,
RBBP9, RCC1L, REEP5, REM1, RGS11, RHAG, RHO, RNASE1, ROBO1, RPN1, RPP14, RPS15A, RUFY3, RUSC2, SAMD14, SBNO2, SCLY, SCN9A, SEC61A2, SEMA4A, SERPINH1, SHTN1, SIGLEC8, SIX5, SLBP,
SLC12A3, SLC17A7, SLC2A8, SLC35F6, SLC44A4, SLC5A1, SLC6A4, SLC9D1, SLITRK5, SLURP1, SMAD6, SMPD1, SNAP91, SNCB, SNED1, SNN, SOCS3, SOX14, SPAST, SPTBN4, SSBP1, ST3GAL4, STAU2, STUM, SULT4A1,
SYNGR1, TAOK2, TBR1, TCF15, TCL6, TES, TF, TFPI, TGFB1, TGFBR1, TGM2, TIMM9, TMCO1, TMED9, TMEM127, TMEM80, TNF, TNFSF8, TNPO2, TOP1, TP63, TPI1, TPK1, TPSD1, TRAFD1,
TRIM3, TRIM62, TRIM9, TSC2, TSC22D4, TSNAX, TSPAN4, TSR1, TUBA1A, TWF2, UCP3, UQCRQ, USP47, USP49, VENTXP1, VRTN, WDCP, WDR37, WSCD2, XRCC1, YBX2, YBX3, YME1L1, ZNF205, ZNF212

Gene list: TAAR1 knockdown 96h A375
